EEF1AKMT4
Homo sapiens, CM4AI KOLF21J CRISPRi Gene Perturbation Atlas, Harmonizome

Up-regulated genes (293):
CYP1A1, IL37, PRR35, CYBB, TLR4, IRF5, GDF10, HS3ST6, C17orf78, NPR3, LRRC8B, NEURL1, PKDREJ, NPPC, EID3, ABHD15, TDP1, BSND, CLDN14, LST1, CPHXL2, C1QL3, IRX4, CLDN34, THY1,
PMAIP1, SSTR3, RNF44, KLK7, C20orf204, SRSF3, NPM2, SIX5, EGFLAM, CCDC87, CLIC5, CXorf65, SMIM38, TSGA10IP, PHAF1, TATDN1, POU5F1B, MAGEC3, PBOV1, AKR7L, MT1A, RGPD4, RAPGEF1, RIN1, ZAR1,
NXF2B, KIAA0930, KASH5, C3, CTSW, NKX6-1, PITPNC1, CHRD, NR1I2, NOXO1, TOGARAM1, IFITM10, TUBB, C2CD4B, GABRD, GPR75-ASB3, ANKDD1B, COXFA4L2, ABCC11, BMP6, BRINP3, HAO2, TMPRSS6, CPHXL, FBXO31,
CPLX4, ADAM2, IFITM5, SGCA, AGXT2, PEAK3, CCL5, PABPC1L2A, KDM2B, LRRIQ3, SCG2, SPAG8, SLC7A3, CPSF4L, TBCCD1, TEX101, CDK20, CTPS2, BRSK1, CKAP2, LGALS4, H2BK1, LSMEM2, MRPL15, ADGRG1,
PTP4A1, ZNF345, FMO3, CES4A, NPIPB7, STK33, ZNF503, C22orf15, UBE2QL1, CNTF, SLC38A3, GNA15, TSPAN1, C10orf90, COL6A5, EPS15L1, LRRC43, SPRING1, NSG2, KCNJ10, RNF227, SCN3A, UBE2D4, OTUB1, SLC26A4,
SLC28A1, NRROS, QRFP, PRPF8, SUPT20H, CNTN6, OR13A1, TIGD2, AMER2, FBXW2, PEX13, USH1G, C17orf107, C9orf153, PARP3, KCNQ4, PRAP1, PCDHA7, CRPPA, NR0B1, CTSV, TMEM176A, VPREB3, KLHL41, NDC80,
HSPA1L, NPPA, OR2G6, WDFY3, PTGES2, EPHX4, ANKRD55, CHSY1, CFHR3, MT1H, IQCB1, ZBTB49, SULF1, OR4D9, ZNF628, YRDC, BLID, LRRIQ4, ADRA1B, KLLN, HRH4, TNN, DNAAF1, OR8J1, UNC13C,
LECT2, DKK1, FBXL8, ADAD2, ARL2, GNGT2, MYH7B, RNPS1, OR2L2, PSMA8, MAP1LC3C, OTOP2, RTCA, ACAN, PRF1, TTC9C, PTF1A, STK10, SERPINB8, ECRG4, CCDC90B, ANKRD62, GBA1, NR1H4, MRPL52,
LYZL6, ARG1, OLFML1, GMFG, GJA3, PIWIL1, GIMAP4, DOCK8, PPP1R27, PNPLA1, C4orf50, CBFA2T3, PCDHGB7, PTGER1, P2RX3, CKM, TMA7, TENT5B, BMP8B, SLC24A5, PABPC1L2B, TAS2R46, AP1G1, SET, RTF2,
CLEC4A, SLC2A2, MAGIX, TAC4, MYH6, BDKRB2, DEPDC5, CIMIP5, SHISA4, SRD5A1, MC5R, HLA-DMB, GLDN, MAGEE1, PRB4, KLRF1, TTLL9, CMTM2, PEX10, HKDC1, TRIM59, OR56A3, CALB2, BGN, HEXB,
P2RY2, MAPK8IP2, BPIFB3, ANKRD40CL, BIRC3, SQLE, ZEB2, LHCGR, ADRA2C, TNFRSF4, TXNDC17, ZNF670, GALR3, TRADD, PDK4, TNFSF4, GPRC6A, MS4A14, SHE, RAB13, DAZAP2, TKTL1, IL12RB1, AIP, ESPNL,
ALG10B, PITX2, SYT5, CHRNA9, DNAAF5, SSMEM1, MROH5, CDKN2A, OR9Q1, HPD, PRSS36, HIPK4, CAPN9, GJA5, RAC1, MRPL38, TNS2, VGLL2
